# Jun Overexpression of a dominant negative form mouse GSE6850 sample 1505

Organism: Mus musculus
Source: Enrichr library Gene Perturbations from GEO
Set type: genes differentially expressed after knockdown, knockout, mutation or overexpression of the named gene
Resource: http://www.ncbi.nlm.nih.gov/geo/

Up-regulated or higher (187):
Aass, Abcd3, Abcg2, Acaa1b, Acaa2, Acadm, Acadvl, Acox1, Acsl1, Adh1, Afm, Agt, Ahcy, Ahsg, Ak2, Akr1a1, Akr1c12, Akr1c6, Alas1, Alb, Aldh1a1, Aldh1a7, Aldh9a1, Ambp, Aox3,
Apoa1, Apoa2, Apoa5, Apoc1, Apoc3, Apoe, Apof, Apoh, Por, Arg1, Arhgef26, Asl, Tat, Atp5f1b, Atp5mc1, Atp5mc3, Atp5mj, Azgp1, BC048546, Bhmt, Bnip3, C4bp, C730036E19Rik, C8a, Ca3,
Cat, Cbr1, Cbr3, Cebpb, Ces3b, Cfhr1, Chdh, Coxfa4, Cpt1a, Cstb, Scp2, Cth, Cyp2a5, Cyp2d10, Cyp2e1, Cyp2f2, Cyp3a11, Cyp7a1, Decr1, Gpt, Egr1, Ehhadh, Ephx2, Errfi1, Esd,
Etfa, Etfb, Etfbkmt, Etnk2, F2, Fbp1, Fdx1, Fmo5, G0s2, G6pc1, Gamt, Gc, Glrx5, Gls2, Glud1, Gm3579, Gm4076, Got1, Gpt2, Gsta1, Gsta2, Gstp1, Gvin1, Gys2, H2-T23,
Hadh, Hadhb, Herpud1, Hgfac, Hmgcs2, Hp, Hpn, Hpx, Hsd17b4, Idh1, Igfbp4, Igtp, Iigp1, Inhca, Keg1, Klf15, Lamp1, Ldha, LOC100503721, Lpin1, Man2a1, Mat1a, Mgst1, Msrb1, Mup2,
Mup3, Mup7, Nat8f2, Nme2, Nnmt, P4hb, Pah, Pck1, Pgrmc1, Phyh, Pipox, Pnpo, Rbp4, Pon1, Ppia, Ppp1r3b, Pzp2, Raet1a, Rbp1, Retsat, Rplp1, S100a8, S100a9, Saa4, Sardh,
Sds, Sec61g, Selenbp1, Sephs2, Serpina1a, Serpina1b, Serpina1c, Serpina6, Serpinc1, Serpind1, Serpinf2, Slc25a20, Slc25a39, Slc27a2, Slc2a2, Slc38a3, Slc38a4, Sord, Stard10, Sult2a8, Tdo2, Tff3, Tgtp1, Tmem176a, Tmem176b,
Trf, Ttc39c, Ttpa, Ttr, Ubb-ps, Ubd, Ugt1a10, Ugt2a3, Uox, Upp2, Uqcrb, Vkorc1

Down-regulated or lower (413):
0610005C13Rik, 1200015M12Rik, 1200016E24RIK, 9030619P08Rik, Aamp, Abcb11, Abcb4, Acly, Actb, Actg1, AI195470, Akr1c14, Aldoa, Aldob, Anapc13, Anapc5, Ang, Aox1, Apoc4, Apon, Aqp8, Aqp9, Arrdc3, Asgr1, Atp1b3,
Atp5me, Atp5mf, Atp5mk, Atp5pd, Atp5po, BC021614, Bcap31, Bhlhe40, Bms1, C1qbp, C2, C6, C9, Calr, Capza2, Cbs, Ccl9, Ccnb2, Ccs, Cct5, Cct6a, Cd1d1, Cd5l, Cd74, Cd81,
Cdc20, Cdc34, Ces2a, Ces2c, Cfl1, Chchd10, Chchd2, Chmp2a, Cks2, Clec7a, Commd3, Comt, Cox5b, Cox6a1, Cp, Creb3l3, Creg1, Csad, Csrp2, Csrp3, Ctsb, Cxcl10, Cyp1a2, Cyp27a1, Cyp2c29,
Cyp2c37, Cyp2c50, Cyp2c54, Cyp2c68, Cyp2c70, Cyp2d26, Cyp2j5, Cyp3a41b, Cyp4a12a, Cyp4f14, Cyp8b1, Dbp, Derl2, Crp, Ebp, Edf1, Eef1b2, Eif3d, Eif3f, Eif3i, Eif3k, Eif4a1, Eif4a2, Elovl3, Elovl5,
Eno1b, Enpep, Ephx1, Ero1a, Ethe1, Evi5, F12, F13b, Fabp5, Fasn, Fau, Fdps, Fetub, Fga, Fgg, Fgl1, Fmo1, Fmo3, Fxyd1, Gabarapl1, Gapdh, Gbe1, Gbp10, Gbp2, Gbp7,
Gclc, Gclm, Rgs16, Gldc, Glo1, Glul, Gm10709, Gm11847, Gm12191, Gm13430, GM19420, GM20253, Gm2710, Gm2a, Gm3150, GM3601, Gm5526, Gm5805, Gm6402, Gm9790, Gng5, Gpam, Gpi1, Gpx4, Gstk1,
Gstm1, Gstm2, Gstm6, Gsto1, H1f0, H1f2, H2-Q6, H2-Q7, H2ac23, H2ax, H2az1, H2bc22, H2bc4, H3f3a, H3f3b, H3f5, Haao, Hacl1, Hax1, Hba-a2, Hbb-b1, Hc, Higd1c, Hint1, Hmgcs1,
Hnrnpa3, Hnrnpab, Hnrnpf, Hopx, Hpd, Hsd17b12, Hsd17b2, Hsd17b6, Hsd3b5, Hsp90aa1, Hsp90ab1, Hsp90b1, Hspa5, Hspa8, Hspd1, Idi1, Ifi30, Ifit3, Ifitm2, Igf1, Igfbp1, Inmt, Insig2, Irf7, Irgm1,
Isg15, Itih2, Khk, Kpna2, Kyat3, Lactb2, Lamp2, Lcn2, Lect2, Lgals3, Lgals3bp, Lgals9, Lgmn, Lilrb4a, Lipc, Litaf, LOC100048552, LOC100048884, LOC630855, Lpl, Lrg1, Lsm4, Ly6d, Ly6e, Lyz1,
Lyz2, Mad2l1, Manf, Maob, Mbl1, Mid1ip1, Mlxipl, Mmadhc, Morf4l2, Mt2, Psap, Mug1, Mup10, Myl6, Naa38, Naca, Naxd, Ndufa6, Ndufa8, Ndufb9, Ndufs7, Neat1, Nfkbia, Nhp2, Nop10,
Npm1, Hrg, Nsfl1c, Nudt7, Oat, Oaz1-ps, Orm1, Orm2, Pabpc1, Paics, Park7, Parp9, Pcbp1, Pcna, Pebp1, Pfn1, Pgam1, Pgd, Pgk1, Phb2, Plac8, Plg, Plin2, Pnp, Pnp2,
Pnpla7, Ppa1, Ppp1ca, Prelid1, Proc, Prpf19, Psma2, Psma6, Psmc4, Psmd6, Ptges3, Ptma, Pygl, Qdpr, Rack1, Ranbp1, Rbbp7, Rgn, Rida, Rnase4, Rnaset2b, Rnf125, Rpa1, Rpl10a, Rpl11,
Rpl12, Rpl13, Rpl14-ps1, Rpl17-ps10, Rpl18, Rpl18a, Rpl19, Rpl21, Rpl23, Rpl23a, Rpl26, Rpl27, Rpl27a, Rpl28, Rpl3, Rpl31-ps12, Rpl35, Rpl36, Rpl36a, Rpl36al, Rpl37rt, Rpl4, Rpl5, Rpl6, Rpl7, Rpl8,
Rpl9, Rplp0, Rplp2, Rps12, Rps14, Rps15, Rps15a, Rps16-ps2, Rps19, Rps2, Rps20, Rps21, Rps23, Rps24, Rps26, Rps27a, Rps27l, Rps28, Rps29, Rps3a1, Rps4x, Rps5, Rps6-ps4, Rps7, Rps8,
Rpsa, Rsad2, Rtp4, Saa1, Saa2, Saa3, Scd1, Sdf2, Sem1, Serpina10, Serpina12, Serpina3m, Serpina3n, Serpina7, Serpinf1, Slc10a1, Slc22a1, Slc25a47, Slc40a1, Slco1b2, Snhg8, Snrpd2, Snrpe, Sqstm1, Srsf5,
Steap4, Sult1a1, Sult2a2, Sumo2, Tars1, Tbcb, Tceal9, Me1, Tcl1b3, Tcp1, Tfr2, Tgm2, Thrsp, Timm23, Tkt, Tle5, Tm4sf4, Tm7sf2, Tma7, Tmco1, Tmem147, Tmem205, Tmsb4x, Tuba1b, Tubb5,
Txndc12, Ube2c, Ugp2, Ugt2b1, Ugt2b35, Ugt2b36, Urah, Vamp8, Vcp, Wfdc21, Xbp1, Xist

Study: GSE6850
